Organism: Homo sapiens
Source: Enrichr library LINCS L1000 Chem Pert
Set type: genes differentially expressed after treatment with a drug or compound
Resource: https://clue.io/

Up-regulated or higher (185):
ADSL, DAPK1, SPIDR, ASMTL, ADAM23, CPNE3, CLU, ABCA6, APOE, CREBL2, PLXND1, FRS2, CD3E, IKBKB, CA12, PPIG, ALG12, EN2, API5, LST1, DPT, NOTCH1, DCTD, ARPP19, IL1R1,
EIF2B3, DBH, DUSP22, KRT10, CPNE6, GYPA, ANKRA2, CA14, BAX, GADD45A, ISOC1, CA5BP1, ANGPT2, PTPRO, STUM, CDKN2D, ARSD, AKR1C3, MAP3K4, RIPOR1, KAZALD1, FSHB, MAP2K2, BDH2, ATF5,
PSMD9, HEXIM1, COL18A1, ARL4C, DNAH3, COPS8, CCDC144A, MAPKAPK5, IGFBP1, CHRNA2, AOX1, CHD5, ACOX3, CRISP1, LHCGR, BIRC2, RASA1, AQP4, NCR3, MEIS3P1, GALR2, AIRIM, GRK6, VCAM1, APLNR,
DOCK2, DST, CLASP2, ABCC8, DAG1, ZNF586, KIR3DL1, AMDHD2, MARF1, CREG1, ELP4, FOSL2, ENSA, NAXD, ARHGAP28, DDR1, FBXO24, EPS8L1, BMP15, NRXN2, CMPK1, FGF8, DKK3, BEST2, ANKRD34C,
COPS7B, TCF20, DHRS12, AKAP17A, HERC6, CTNNA1, ANK2, APBA1, WASHC3, ERBB3, EIF2D, CEP85, H2AX, ACKR4, CIB2, CDC5L, PLS1, CSNK1G2, BHMT2, PROM1, BAP1, IGHM, DLGAP1, SLC17A7, CCNA1,
DICER1, NPRL3, RAB3GAP2, PRKCQ, DR1, LIG3, TCP11L1, MXI1, NR0B1, ITGB4, CHIT1, ATP2B1, CACNA1D, KAT2B, CCNA2, NFIB, AGRN, GSTM1, ACADL, CTBP1, CDKN2A, EI24, RAB31, PTPRF, APLP1,
AURKA, MTMR7, CRH, COL1A1, LHFPL6, ASAP3, MIA2, AP1S1, TAF7L, PPP6R1, ATP6V0A2, C10orf95, NBR1, GUCY1B2, APBB2, ATP6V0A1, GHR, HMGXB4, DSG2, KRT31, CEP68, IL27RA, ABCA5, DUSP1, C1QB,
TEDC2, CNPPD1, WWC2, B3GALT4, OGFRL1, GTF2H3, ABRAXAS2, C1QA, APIP, GZMK

Down-regulated or lower (122):
- CYP2A7P1 (cytochrome P450 family 2 subfamily A member 7 pseudogene 1)
- CASP1 (caspase 1)
- CYFIP2 (cytoplasmic FMR1 interacting protein 2)
- DSP (desmoplakin)
- KNG1 (kininogen 1)
- KBTBD2 (kelch repeat and BTB domain containing 2)
- CASP3 (caspase 3)
- MNAT1 (MNAT1 component of CDK activating kinase)
- ELK4 (ETS transcription factor ELK4)
- ACTR5 (actin related protein 5)
- DNAI2 (dynein axonemal intermediate chain 2)
- DNAH17 (dynein axonemal heavy chain 17)
- NUP93 (nucleoporin 93)
- DIMT1 (DIM1 rRNA methyltransferase and ribosome maturation factor)
- HLTF (helicase like transcription factor)
- GPR137 (G protein-coupled receptor 137)
- ATP9A (ATPase phospholipid transporting 9A)
- B3GNT1
- TMCO1 (transmembrane and coiled-coil domains 1)
- CLN3 (CLN3 lysosomal/endosomal transmembrane protein, battenin)
- KLF15 (KLF transcription factor 15)
- COLQ (collagen like tail subunit of asymmetric acetylcholinesterase)
- HLA-DMA (major histocompatibility complex, class II, DM alpha)
- CLIC3 (CLIC family member 3)
- OARD1 (O-acyl-ADP-ribose deacylase 1)
- BMP4 (bone morphogenetic protein 4)
- CNDP2 (carnosine dipeptidase 2)
- HLF (HLF transcription factor, PAR bZIP family member)
- DAXX (death domain associated protein)
- GNPDA1 (glucosamine-6-phosphate deaminase 1)
- ASAH1 (N-acylsphingosine amidohydrolase 1)
- DNAJC4 (DnaJ heat shock protein family (Hsp40) member C4)
- NOSIP (nitric oxide synthase interacting protein)
- HILPDA (hypoxia inducible lipid droplet associated)
- ZNHIT3 (zinc finger HIT-type containing 3)
- ADSL (adenylosuccinate lyase)
- PCM1 (pericentriolar material 1)
- CR2 (complement C3d receptor 2)
- TUBB6 (tubulin beta 6 class V)
- DCAF7 (DDB1 and CUL4 associated factor 7)
- CALML3 (calmodulin like 3)
- KCNA6 (potassium voltage-gated channel subfamily A member 6)
- OXA1L (OXA1L mitochondrial inner membrane insertase)
- SNU13 (small nuclear ribonucleoprotein 13)
- ABLIM1 (actin binding LIM protein 1)
- KCNK5 (potassium two pore domain channel subfamily K member 5)
- ATG9A (autophagy related 9A)
- LINC01565 (long independently transcribed non-coding RNA 1565)
- ARHGAP32 (Rho GTPase activating protein 32)
- PRR15L (proline rich 15 like)
- FGFR2 (fibroblast growth factor receptor 2)
- DBP (D-box binding PAR bZIP transcription factor)
- CISD1 (CDGSH iron sulfur domain 1)
- GNG11 (G protein subunit gamma 11)
- ZNF79 (zinc finger protein 79)
- DTX3 (deltex E3 ubiquitin ligase 3)
- ERAP1 (endoplasmic reticulum aminopeptidase 1)
- DDX3X (DEAD-box helicase 3 X-linked)
- CDC14A (cell division cycle 14A)
- CCHCR1 (coiled-coil alpha-helical rod protein 1)
- NPAS2 (neuronal PAS domain protein 2)
- FBXO11 (F-box protein 11)
- PUM2 (pumilio RNA binding family member 2)
- DOCK6 (dedicator of cytokinesis 6)
- FZD1 (frizzled class receptor 1)
- DNAJC6 (DnaJ heat shock protein family (Hsp40) member C6)
- ABHD4 (abhydrolase domain containing 4, N-acyl phospholipase B)
- SNTB2 (syntrophin beta 2)
- CADM4 (cell adhesion molecule 4)
- USP14 (ubiquitin specific peptidase 14)
- ERGIC3 (ERGIC and golgi 3)
- CTNND1 (catenin delta 1)
- DKK3 (dickkopf Wnt signaling pathway inhibitor 3)
- CDK5RAP3 (CDK5 regulatory subunit associated protein 3)
- CD81 (CD81 molecule)
- ATP2A3 (ATPase sarcoplasmic/endoplasmic reticulum Ca2+ transporting 3)
- MOG (myelin oligodendrocyte glycoprotein)
- H3C8 (H3 clustered histone 8)
- CD4 (CD4 molecule)
- IFNA2 (interferon alpha 2)
- ATP2C1 (ATPase secretory pathway Ca2+ transporting 1)
- CSPG5 (chondroitin sulfate proteoglycan 5)
- B3GALT1 (beta-1,3-galactosyltransferase 1)
- CLCNKB (chloride voltage-gated channel Kb)
- BLK (BLK proto-oncogene, Src family tyrosine kinase)
- CAPZB (capping actin protein of muscle Z-line subunit beta)
- LYRM1 (LYR motif containing 1)
- ASGR1 (asialoglycoprotein receptor 1)
- METRN (meteorin, glial cell differentiation regulator)
- CD3G (CD3 gamma subunit of T-cell receptor complex)
- AASDHPPT (aminoadipate-semialdehyde dehydrogenase-phosphopantetheinyl transferase)
- BRD3OS (BRD3 opposite strand)
- FAM120A (family with sequence similarity 120 member A)
- CDC42EP2 (CDC42 effector protein 2)
- CNN3 (calponin 3)
- ARID4B (AT-rich interaction domain 4B)
- ALDOC (aldolase, fructose-bisphosphate C)
- EYA2 (EYA transcriptional coactivator and phosphatase 2)
- CTRL (chymotrypsin like)
- DMAC2L (distal membrane arm assembly component 2 like)
- ARHGEF17 (Rho guanine nucleotide exchange factor 17)
- TRAPPC6A (trafficking protein particle complex subunit 6A)
- JMJD6 (jumonji domain containing 6, arginine demethylase and lysine hydroxylase)
- RAC2 (Rac family small GTPase 2)
- ZNF783 (zinc finger protein 783)
- ASF1A (anti-silencing function 1A histone chaperone)
- ZNHIT2 (zinc finger HIT-type containing 2)
- ZNHIT6 (zinc finger HIT-type containing 6)
- ACTL6B (actin like 6B)
- COA1 (cytochrome c oxidase assembly factor 1)
- RFX5 (regulatory factor X5)
- RAB3GAP1 (RAB3 GTPase activating protein catalytic subunit 1)
- FN1 (fibronectin 1)
- NUSAP1 (nucleolar and spindle associated protein 1)
- ASMT (acetylserotonin O-methyltransferase)
- ARAP2 (ArfGAP with RhoGAP domain, ankyrin repeat and PH domain 2)
- AGK (acylglycerol kinase)
- GPR161 (G protein-coupled receptor 161)
- SMNDC1 (survival motor neuron domain containing 1)
- CREB3L1 (cAMP responsive element binding protein 3 like 1)
- LSM14A (LSM14A mRNA processing body assembly factor)
- CHD3 (chromodomain helicase DNA binding protein 3)

Gene set: CPC004 MCF7 6H-trichostatin a-10.0
